KCNF1
Homo sapiens, CM4AI KOLF21J CRISPRi Gene Perturbation Atlas, Harmonizome

Up-regulated genes (220):
CAPS, FAM167B, NEUROG2, BTN1A1, TM4SF19, PAIP2, ABRAXAS1, HGD, EXTL1, SHC4, GOLGA8R, CDH13, GOLGA6C, ACSM4, DES, GDF9, MYO1A, MYADML2, TAF7L, PSKH2, PSCA, IL1A, CLEC14A, ZBED6, CCDC83,
SPON1, CYP4A22, SIVA1, FETUB, SYNE1, GABPB1, MAGOHB, BTBD16, TAF9B, TMEM236, HSPB9, REM1, OR9H1, TRMT10A, TPH1, CD22, UROC1, MTMR11, ZNF790, IL22RA1, KHDC3L, ARGFX, CLK4, GLRX2, FAM240A,
CYP27B1, CHRNB3, CD300E, SPATA31A6, GPR19, DDB2, CYP3A4, CDH22, ZNF726, CA2, RALGPS1, TMEM184B, C17orf78, B4GALNT2, CDKN2B, NTN1, BRAT1, APOBEC3A, TNIP3, TMEM86B, TBX21, TRIM60, APOE, RIMBP2, SCRT2,
CYTH4, ASPA, ALLC, ARHGEF40, DSN1, MPIG6B, PCDHA13, IBSP, KLRF1, RRAD, LY6L, KLHDC8A, EIF1AD, ITGA8, MUSTN1, GRIA2, NR2F1, ZNF98, GALNT14, BBS5, SRRD, TCF3, LMO2, SCG2, CACNA2D4,
RERGL, NCKAP1, FAM209A, HJV, SPAG4, PATE2, FNDC5, SLC22A9, BTBD19, S100G, DAZL, ODAPH, DMPK, SELPLG, MEOX1, NIF3L1, TAF13, PITX2, POU3F2, PLCD4, RSAD2, NUTM2D, HHIPL2, MAP3K19, MPP4,
LRRC69, ATP5MGL, HTR1B, SIGLEC7, INHBC, SMIM5, HPX, TSPAN32, PIP5K1B, MIA, MSMP, NPPA, PSMA8, NMU, TRPM2, M6PR, GLT1D1, PSMD9, PWP2, SLC35E3, DOLK, OPRL1, TRPC5OS, RANBP3L, S100A1,
TREML1, OTP, RPS7, CTRB1, RPS15A, C4orf33, DEUP1, GABRA4, OR56A3, FADS1, SPATA25, UCKL1, CXCL13, FLI1, WDR93, CES4A, NPIPA7, CYP2C19, SPMIP11, CFAP97D2, HTR4, PRR15L, MGARP, CDHR5, EIF4B,
GPR20, CIMAP1B, MTNR1B, FAM3D, NUDT21, RAMP3, DRD5, ODAD1, GOLGA8K, GPR37L1, MS4A14, C19orf85, SIAH3, CDSN, CCR6, SLC25A47, CRB3, COA8, SCNN1B, TEX53, CIMAP2, DDIT3, KCNE1, NUPR1, NKX6-2,
BMP8A, PTPN22, HAPLN1, RFC5, EPPIN, PRICKLE4, SYT13, RP1, KCNU1, UBA52, GRAP2, SPPL2A, C18orf63, TMEM191B, PLA2G5, TPMT, PFDN4, SPHKAP, VAX2, ASCL5
